Organism: Homo sapiens
Source: Harmonizome dataset NIBR DRUG-seq U2OS MoA Box Gene Expression Profiles
Set type: drug perturbation
Association: gene-drug perturbation associations by differential expression of gene following drug perturbation
Measurement: gene expression by RNA-seq

Increased expression (20):
- PCDHB3 (protocadherin beta 3)
- RPLP2 (ribosomal protein lateral stalk subunit P2)
- FAU (FAU ubiquitin like and ribosomal protein S30 fusion)
- TMSB10 (thymosin beta 10)
- RPS21 (ribosomal protein S21)
- RPL35 (ribosomal protein L35)
- PSMB3 (proteasome 20S subunit beta 3)
- ANXA2 (annexin A2)
- TUBB2A (tubulin beta 2A class IIa)
- UBA52 (ubiquitin A-52 residue ribosomal protein fusion product 1)
- BLVRB (biliverdin reductase B)
- UBB (ubiquitin B)
- NDUFA11 (NADH:ubiquinone oxidoreductase subunit A11)
- MGST3 (microsomal glutathione S-transferase 3)
- NDUFB9 (NADH:ubiquinone oxidoreductase subunit B9)
- MT1E (metallothionein 1E)
- MRPL40 (mitochondrial ribosomal protein L40)
- UBC (ubiquitin C)
- MBD3L3 (methyl-CpG binding domain protein 3 like 3)
- LGALS1 (galectin 1)

Decreased expression (7):
TLN1, RUFY1, PKM, CALB2, DNAJA3, SLC29A1, HNRNPD

Gene set: BC-50-TK39_0.01uM
Dose=0.01uM, Vpc23019, Lysophospholipid edg3 (S1P3) Receptor Antagonists;Lysophospholipid edg8 (S1P5) Receptor Partial Agonists;Lysophospholipid edg6 (S1P4) Receptor Agonists;Lysophospholipid edg1 (S1P1) Receptor Antagonists targeting S1PR1, S1PR3, S1PR4, S1PR5 (Novartis, 11588811)
Link: https://pubchem.ncbi.nlm.nih.gov/compound/11588811
